Organism: Homo sapiens
Source: Enrichr library RNAseq Automatic GEO Signatures Human
Set type: genes differentially expressed between conditions of a GEO RNA-seq study

Up-regulated or higher (250):
NCAPD3 BROX RGPD6 GNG5 EIF2S1 NBEAP1 ELL2 GHR FAXDC2 ATAD2 FAM135A HMGCS2 BBS4 RAMAC RAD54B VAMP7 PFKFB2 UBE2J1 PAK1IP1 LPAR3 PRDX6 BMPR1A CDYL2 DNAJC1 SELENOT
MOB4 NAT1 WWP1 BZW1 DUSP2 ID2 WDFY2 FYRD1 CAP2 CYP2U1 MAP2K4 STX12 TBC1D1 SC5D DNM1L GNB4 MBOAT2 USP47 RASEF HACD3 MAP1B GOLPH3 ALDH3A2 ACSL3 DNAJB14
APPBP2 NETO2 PLGRKT OTULINL ERRFI1 CROT CLGN IQCB1 PCDH11Y KIAA0232 H2BC21 AIDA POMP LYPLAL1 ABHD3 LMLN ZNF613 FAM177A1 IDH1 UAP1 NAMPT RAP1A DDC ENAH MPC2
NUCB2 MTERF4 GLUD1 GOLGA4 GTF3C6 TCAF1 SMAP1 UGDH GALNT10 RAB4A NT5DC1 LRRFIP2 EPHA3 ACTR3 CTD-2287O16.1 IFT57 VBP1 THYN1 PHYH OLA1 RALGPS2 HPGD MEAF6 RHOU DYNLT3
GLO1 BMPR2 ATOSA ECI2 H3-3A CCDC74B IGFBP3 RBM24 TOR1AIP1 ATMIN DEFB132 GABRB3 ACP3 MME MALT1 HERC3 SLC16A6 PLXDC2 PARVA ADAM10 FNBP1L TRGC1 HIBADH TRIM49D1 EAF2
PGM2 ACAT1 ATP6V1G1 DNAJC25-GNG10 XBP1 MAP3K5 ARFGAP3 TMEM50B TPMT SOCS2 PCTP AGR2 SEMA3C GULP1 SORD2P ATP6V1D RCBTB1 BCHE GFM1 DEGS1 SELENOP PGM3 LAMC1 C1orf21 UGT2B17
SUCLG2 TPM1 SEC61G ENDOD1 SAT1 SRP19 NAALADL2 PTER GGPS1 GPER1 RANBP2 TSNAX BCAP29 PSMA4 CEP350 LDHB MTMR9 CEP70 ARFIP1 ID1 KLHL20 RANBP3L PRKAR1A TMSB4X TPD52
TBC1D8 NIPSNAP3A TPD52L1 GUCY1A1 CDC42EP3 ZNF350 MYL12B SCOC ID3 LPXN OCRL LAMTOR3 LGR4 EIF5B GCC2 FKBP5 PEX2 HIGD1A TUT7 ARHGAP29 SELENBP1 SECISBP2L HIF1A IDI1 ANXA5
APIP GPD1L GOLGB1 TUBA1A LIMCH1 FAM162A STEAP1 RDX PNPLA8 RWDD4 ITGB1 SCP2 HGD DCUN1D1 SNAP23 ASAH1 MCCC2 RP11-371A22.1 BZW1P2 TSPYL4 LTN1 ODC1 NQO1 ZNG1A TAX1BP1
UGT2B11 CWC15 TAOK3 UGT2B15 SNX25 RIT1 YOD1 PEX11A ARRDC3 SLC39A10 SKIL STEAP4 PPP2CB DICER1 NDUFA5 WIPI1 NFKBIA B2M ELF2 MPHOSPH9 SMS SLC10A7 DNAJB9 PSMA6 LIFR

Down-regulated or lower (250):
SLC25A23, PTPRS, ADGRL1, PRRC2A, PKD1, BRI3BP, REPIN1, TPX2, CBX6, YLPM1, CENPB, WIZ, DNMT1, CLUH, PFKL, NCOR2, MAP3K11, SCAF1, B4GALNT4, KLHL21, TRAF7, PRKAR2A, NACC1, TRIB3, MINK1,
FBRSL1, POLRMT, MLXIP, CAMTA2, MAP7D1, SPTBN2, PIK3R2, ZMIZ1, TNK2, LGALS3BP, FGFRL1, ACAP3, POM121, IRF2BPL, PCNX3, FLYWCH1, TMEM129, ABCA2, TCF3, PCK2, PROM2, IPO4, PRRC2B, SF1, ATP6V0C,
ANKRD11, SF3A1, RAD23A, CNOT12, SLC6A8, NOTCH2, JAG2, SLC7A2, CDC20, EP400, CCDC85C, MED16, ABCA7, VHL, ZBTB45, POM121C, CAD, CDC25B, RAI1, TMT1A, PLK1, NHSL3, MLLT6, SOX12, VWA1,
SCD, SCARB1, REEP4, FARSA, SRRT, SLC7A1, PRPF8, CDT1, MBD3, BMPR1B, RREB1, PHRF1, NFIX, TRAF3, MEGF8, TK1, NPRL3, SF3A2, PPP1R9B, ATXN2L, RNF167, GAK, LRRC45, MYC, LONP1,
H2AX, NT5DC2, EP300, TRIM28, PEX26, HES6, METTL16, HSPA1B, CPT1A, ABCD1, INCENP, SLC4A2, NCAPD2, KHSRP, ARHGEF18, SBNO2, WDR81, TP53, DGKH, POLR2A, KIF1A, FKBP10, CBX4, MYBBP1A, TACC3,
H6PD, SEC16A, RCC2, MTCL2, PPP6R1, TACC2, PKN1, RNF187, FOXRED2, SELENON, RNPEPL1, SREBF2, CHERP, FOXM1, ATN1, VARS1, NXPH4, SACK1H, HCFC1, ARID1A, ARHGDIA, VPS4A, ZMIZ2, PACS2, EHMT2,
PIEZO1, PKMYT1, ATP13A1, PRKCSH, TBL3, DVL1, ASXL1, TMEM259, BIRC5, CLSTN1, ZBTB7B, TSC22D3, SRRM2, SAMD4B, SHMT2, RANGAP1, POLD1, LRP5, THEM6, TONSL, BTBD2, TNRC18, ARAP1, HELZ2, CEP170B,
SCRIB, INTS1, MDC1, EIF4EBP1, NCLN, SAPCD2, ANKRD52, ZNF598, WDR90, TTYH3, GOLGA3, BCL9L, CTBP1, SLC16A3, JUP, MLST8, RNF126, LIMD1, TKFC, TLE3, ATP11A, PLXNB2, IRAK1, SBF1, FASN,
GDF15, GAA, EVPL, PELP1, GSE1, EPPK1, MCM5, CABIN1, RECQL4, ATP5F1D, EPN1, SPAG5, CBFA2T2, FOXK1, ZNF316, TBC1D10B, RPL7L1, KCNN2, TMEM132A, RIPOR2, EIF4G1, AGRN, PLEKHH1, NFIC, FBRS,
STC2, KIF1C, MAVS, VPS51, GOLGA2P7, TMPO, ADM2, FNDC10, MYBL2, SPINT1, DOT1L, SKI, GTSE1, UBE2O, SEPTIN9, EEF2, TAOK2, LRP3, SREBF1, NIBAN2, PLEC, STK11, MAP1S, CNTROB, GASK1B

Gene set: Profilings Parp1 Parp2 Pharmaceutical GSE114273 6
Study: GSE114273
